Set: Atropine-2.3 mg/kg in Water-Rat-Liver-0.25d
Species: Rattus norvegicus
Database: Enrichr library DrugMatrix
Set type: genes differentially expressed in rat or human cells and tissues after a compound
Resource: https://ntp.niehs.nih.gov/drugmatrix/

Up-regulated or higher (315):
Aadac, Abat, Abhd2, Acaa2, Acadl, Acads, Acadvl, Acat1, Acox2, Acsl4, Adh1c, Adi1, Agl, Agxt2, Aif1, Akr1c14, Akr7a3, Alb, Aldh3a2, Apoa1, Apoa5, Apoe, Armc10, As3mt, Atp5f1c,
Atp5mc2, Atp5po, Atp6v0e2, Atp6v1h, Baat, Babam2, Bcap31, Bola1, Bsg, C13h1orf115, C18h18orf32, C1galt1c1, C1qbp, C4bpb, Cavin3, Cbr4, Ccdc22, Cd14, Cd302, Cenatac, Cert1, Ces1e, CES5, Cfi, Chrac1,
Churc1, Cib1, Cisd1, Cisd3, Clk4, Clpp, Copb2, Cops9, Cox14, Cox18, Cox19, Cox5a, Cox7b, Cpn1, Cpt1a, Crb3, Cstb, Cxcl9, Cycs, Cyp17a1, Cyp1a2, Cyp2c6, Cyp2e1, Cyp2f4, Dalrd3,
Dao, Dcxr, Decr1, Degs1, Dennd5a, Dmac1, Dnajc15, Dnase1l3, Uox, Dnpep, Echdc2, Eef1b2, Eif2s1, Eif2s2, Eif3g, Eif3h, Eif4a1, Eif4ebp1, Emc2, Emc3, Ephx2, Erlin1, Esd, Etfb, F10,
Fbxo9, Fbxw5, Fcf1, Fcgrt, Fcna, Fetub, Fgb, Fkbp11, Ftcd, Fth1, G0s2, Gadd45a, Gadd45gip1, Gars1, Gc, Gchfr, Glyatl2, Gmppa, Grhpr, Grpel1, Gsta2, Gstm1, Gsta3, Gstp1, Gstt3, Haao,
Hacl1, Hadh, Hadhb, Havcr1, Higd2a, Hp, Hprt1, Hrg, HSD3B, Hspa8, Hspe1, Iah1, Il33, Immt, Inhbe, Irak1, Isca2, Itpa, Jagn1, Pnp, Lamtor4, Ldhal1, Lias, Lrp1, Ltap1,
Manf, Map2k5, Mat2b, Mcee, Mcrip2, Mdh2, Mgmt, Mif, Mpst, Mrpl11, Mrpl28, Mrpl30, Mrpl32, Mrpl46, Mrpl50, Mrps12, Mrps24, Mrps25, Mrps33, Mrps35, Msrb1, Mst1, Mtarc1, Mtarc2, Naxd,
Naxe, Ndufa3, Ndufa5, Ndufb11, Ndufb7, Ndufb8, Ndufs7, Nedd8, Nfe2l2, Nipsnap1, Nlgn2, Nme3, Nptxr, Nqo1, Nr1h4, Nrep, Nsmce2, Nubp1, Nudt14, Nudt21, Nudt7, Nupr1, Ostf1, Oxr1, Papss2,
Pbld1, Pdcd6ip, Pdia5, Pecr, Pfkfb1, Pgam1, Plrg1, Pmpca, Pnpt1, Pold4, Polg2, Polr2f, Polr2g, Ppcs, Ppif, Ppp4r3a, Prdx2, Prdx4, Prkd3, Prph, Psma1, Psma4, Psma5, Psma6, Psmb3,
Psmb7, Psmc2, Psme1, Psmg1, Psph, Ptgr1, Pttg1ip, Pxmp2, Rab5if, Rack1, Rars2, Rbis, Rbm8a, Rbp1, Rcl1, Retsat, RGD1561181, RGD1563521, RGD1564906, Rnaset2, Rnf7, Rnpep, Rpl10a, Rpl23, Rpl32,
Rps10, Rps11, Rps15, Rps20, Rps3a, Rps8, Sar1b, Sarnp, Sdc2, Sdf4, Sec11a, Selenow, Serp1, Serpina10, Serping1, Shmt2, Slc22a7, Slc25a20, Slc66a2, Slco2b1, Smad5, Snrnp25, Snrnp27, Sod1, Sqor,
Srm, Stap2, Sub1, Sult1a1, Sult1e1, Sult2a1, Swi5, Tbca, Tcp1, Timm8a1, Tmed9, Tmem126a, Tmem14c, Tmem205, Tmem218, Tmem256, Tmt1a, Tmub1, Tpd52l2, Tsku, Tslig2, Tubb4b, Txn1, Ugt2b15, Uqcc2,
Uqcrc2, Uqcrh, Urah, Urod, Usp3, Vps25, Vps29, Vtn, Washc3, Wfdc2, Yars1, Yipf1, Yipf5, Zfp354a

Down-regulated or lower (285):
Abcb11, Acadm, Acly, Acox1, Acsl1, Acta2, Adhfe1, Adipor2, Adora3, Ahcy, Akap4, Akr1a1, Akr1d1, Alcam, Aldh6a1, Amacr, Amfr, Ang, Apoa2, Arg1, Asic3, Atp5f1a, Atp5mc1, Atp5mc3, Atp6ap2,
Atp6v0b, Avpr1a, Azgp1, Bach1, Bckdhb, Brd2, C10h5orf15, C17h6orf62-ps1, C1qa, C3, C5l1, C9, Ca3, Canx, Ccl6, Cd74, Cdc42, Cdc50a, Cdo1, Cebpa, Cideb, Cldn3, Clta, Cmpk1, Cnot10,
Comt, Copa, Copz1, Cp, Cpb2, Cpne3, Cpq, Crem, Crot, Csad, Ctdsp1, Cth, Ctsc, Cul3, Cxxc5, Cyb5a, Cyp2a2, Cyp2c11, Cyp2c22, Cyp3a18, Cyp51, Ddx6, Desi2, Dgat2, Dhrs1,
Dhtkd1, Diaph1, Dio1, Dnajc3, Dpyd, Dpys, Ebp, Echs1, Egfr, Ehd1, Ei24, Eif5, Enpp2, Enpp3, Ephx1, Etf1, Ethe1, Fabp1, Fabp7, Fads1, Fads2, Fahd2a, Farsb, Fasn, Fmo1,
Furin, Fyttd1, Gabarap, Galnt2, Gbe1, Gckr, Gda, Gdi2, Ghdc, Gjb1, Gk, Gldc, Glul, Gnmt, Hand1, Hao2, Hhex, Hibadh, Hmgcs1, Hnrnpk, Hsd17b10, Hsd17b2, Hsd17b6, Hsd3b7, Ibsp,
Icam1, Idi1, Il6st, Inmt, Insig2, Irf2bpl, Itih3, Itih4, Jade1, Jtb, Kat2b, Katnbl1, Kcna2, Klf9, Kynu, Lamp2, Lcat, Ldha, Lgals8, Lman1, LOC679725, Lrp6, Lsr, Lypla1, Maob,
Mat1a, Mbd3, Mgat4b, Mpc1, Mrfap1, Mrps16, Mrps5, Mxd4, Myh9, Ndufaf8, Nedd4, Ninj1, Nit2, Nsdhl, Nt5e, Nudt4, Orm1, Osgin1, P4hb, Pabir1, Pacc1, Pah, Pccb, Pck1, Pcmtd2,
Pdia4, Peli1, Perp, Pex5, Pgap6, Pgk1, Pgls, Pgrmc1, Pigr, Pklr, Plbd2, Plg, Plpp3, Pmvk, Pon1, Popdc2, Ppp2r1b, Prdx1, Prodh2, Psmc1, Psme2, Ptprj, Pts, Qki, Rai14,
Rarres2, Rbbp7, Rcbtb2, Rdh11, Rdh16, RGD1565157, RGD1565889, Rida, Rnase4, Rpl10, Rpl12, Rpl6, Rps17, Rps19, Rps6, Rpsa, RT1-Da, Sc5d, Scp2, Sdf2l1, Sdhb, Sds, Sec22b, Secisbp2l, Selenof,
Selenop, Serpina3c, Serpina3n, Serpind1, Sigmar1, Slc10a1, Slc19a2, Slc25a30, Slc2a2, Slc31a2, Slc37a4, Slc38a3, Slc6a13, Slco1a1, Smpd1, Snrpel1, Spcs3, Spon2, Spp2, Srd5a1, Ssna1, St3gal6, Stac3, Stard10, Stau1,
Stt3b, Sumo3, Tacr1, Taldo1, Tars1, Tgoln2, Thada, Tmed2, Tmed7, Tmem134, Tmem176a, Tnfsf12, Tprg1l, Tram1, Tsc22d1, Tsen34, Tst, Ttn, Ubl3, Ubqln4, Ugdh, UGT1A6, Ung, Upb1, Usp7,
Vdac3, Vegfa, Vmp1, Vps51, Vrk3, Wbp1l, Wbp2, Ybx1, Ywhag, Zfp36l1
